CPC005 A549 24H-fludrocortisone acetate-10.0
Homo sapiens, Enrichr library LINCS L1000 Chem Pert

Set type: genes differentially expressed after treatment with a drug or compound
Resource: https://clue.io/

Up-regulated or higher (113):
NPEPL1, APOBEC3B, ZSWIM1, AHNAK, IDH3B, GOSR1, IL16, BCL6, SLC5A6, NCK1, CTSE, CCKBR, TIPARP, APOBEC3A, ALOX5AP, KIRREL1, IL21R, APOE, BTBD2, CCDC91, ZWILCH, ZXDB, KIF1B, DPH2, COPS8,
ASB4, ZNF365, COPZ2, LGI1, CYTH1, PNLIPRP1, ALDOB, KERA, NAXD, NPHP4, PLS1, CLDN18, ING1, NFIL3, NPBWR2, SOX11, ARID5B, BTF3P11, ACO2, GNL3L, WNT7A, CDC14B, REEP4, CLN3, KPNB1,
ARSL, KAZN, CNOT8, IFT122, COLGALT2, AURKA, ADA, LAP3, LCN2, ABI2, PPP1R14B, PKLR, ADH5, CCDC144A, PDGFRA, BAZ2A, LDB1, INF2, KCNK5, NQO2, DEFB1, ARPC2, VPS26C, ABHD2, MPZL1,
RPA1, ZSCAN5A, CCHCR1, WSB2, ARFIP1, MACF1, BBS4, ZWINT, MTMR1, PTN, IFI44L, APMAP, IL1R2, FBXO7, ACAA2, ATP6V0E1, RREB1, HLA-DRA, CCND3, ZXDC, ADRA1A, NOL3, RASGRF1, ARHGAP12, XK,
ATP8A1, IGFBP1, HADH, CD58, HAVCR1, ABCB4, COPS7B, CYP1A2, TRIM13, DTNA, GNAT1, DICER1, CAPZA2

Down-regulated or lower (95):
- TGFBR2 (transforming growth factor beta receptor 2)
- ARHGAP35 (Rho GTPase activating protein 35)
- CEP72 (centrosomal protein 72)
- ZYX (zyxin)
- PPID (peptidylprolyl isomerase D)
- IGHA1 (immunoglobulin heavy constant alpha 1)
- CDV3 (CDV3 homolog)
- ZPBP (zona pellucida binding protein)
- ATP6V1D (ATPase H+ transporting V1 subunit D)
- CEP68 (centrosomal protein 68)
- ETAA1 (ETAA1 activator of ATR kinase)
- ZSCAN12 (zinc finger and SCAN domain containing 12)
- ZNF93 (zinc finger protein 93)
- CHD7 (chromodomain helicase DNA binding protein 7)
- RETREG2 (reticulophagy regulator family member 2)
- ZZEF1 (zinc finger ZZ-type and EF-hand domain containing 1)
- CTTN (cortactin)
- BAHD1 (bromo adjacent homology domain containing 1)
- HNRNPM (heterogeneous nuclear ribonucleoprotein M)
- ALDH3B1 (aldehyde dehydrogenase 3 family member B1)
- ZNRF4 (zinc and ring finger 4)
- DNTTIP2 (deoxynucleotidyltransferase terminal interacting protein 2)
- AAK1 (AP2 associated kinase 1)
- HLA-DQB1 (major histocompatibility complex, class II, DQ beta 1)
- EIF4B (eukaryotic translation initiation factor 4B)
- ASGR2 (asialoglycoprotein receptor 2)
- ZP2 (zona pellucida glycoprotein 2)
- ARHGEF6 (Rac/Cdc42 guanine nucleotide exchange factor 6)
- ALX3 (ALX homeobox 3)
- DCUN1D4 (defective in cullin neddylation 1 domain containing 4)
- POLR1HASP (POLR1H antisense, pseudogene)
- CDHR1 (cadherin related family member 1)
- SH3BP5 (SH3 domain binding protein 5)
- CASP10 (caspase 10)
- BCAT1 (branched chain amino acid transaminase 1)
- CD164 (CD164 molecule)
- ATP2A3 (ATPase sarcoplasmic/endoplasmic reticulum Ca2+ transporting 3)
- NR3C1 (nuclear receptor subfamily 3 group C member 1)
- NALF2 (NALCN channel auxiliary factor 2)
- MEST (mesoderm specific transcript)
- BCLAF1 (BCL2 associated transcription factor 1)
- PMAIP1 (phorbol-12-myristate-13-acetate-induced protein 1)
- GPX7 (glutathione peroxidase 7)
- IL1B (interleukin 1 beta)
- LDLRAP1 (low density lipoprotein receptor adaptor protein 1)
- RTN2 (reticulon 2)
- AGPAT3 (1-acylglycerol-3-phosphate O-acyltransferase 3)
- PLEKHH3 (pleckstrin homology, MyTH4 and FERM domain containing H3)
- NOLC1 (nucleolar and coiled-body phosphoprotein 1)
- TRAM2 (translocation associated membrane protein 2)
- ZNHIT1 (zinc finger HIT-type containing 1)
- C6orf62 (chromosome 6 open reading frame 62)
- ZRSR2 (zinc finger CCCH-type, RNA binding motif and serine/arginine rich 2)
- ZNF839 (zinc finger protein 839)
- CARMIL1 (capping protein regulator and myosin 1 linker 1)
- ERLIN1 (ER lipid raft associated 1)
- DDX17 (DEAD-box helicase 17)
- PRAF2 (PRA1 domain family member 2)
- PPIB (peptidylprolyl isomerase B)
- PROS1 (protein S)
- EPB41L1 (erythrocyte membrane protein band 4.1 like 1)
- ABHD6 (abhydrolase domain containing 6, acylglycerol lipase)
- NOS3 (nitric oxide synthase 3)
- GABRA4 (gamma-aminobutyric acid type A receptor subunit alpha4)
- BOP1 (BOP1 ribosomal biogenesis factor)
- PPIC (peptidylprolyl isomerase C)
- PRPF18 (pre-mRNA processing factor 18)
- ADGRE3 (adhesion G protein-coupled receptor E3)
- FTSJ1 (FtsJ RNA 2'-O-methyltransferase 1)
- ABCA5 (ATP binding cassette subfamily A member 5)
- BTN2A2 (butyrophilin subfamily 2 member A2)
- CDKN2D (cyclin dependent kinase inhibitor 2D)
- AGPAT1 (1-acylglycerol-3-phosphate O-acyltransferase 1)
- HSPG2 (heparan sulfate proteoglycan 2)
- ATAD2 (ATPase family AAA domain containing 2)
- GRM1 (glutamate metabotropic receptor 1)
- HLA-DRA (major histocompatibility complex, class II, DR alpha)
- KDM3A (lysine demethylase 3A)
- ABCA6 (ATP binding cassette subfamily A member 6)
- ATP2C1 (ATPase secretory pathway Ca2+ transporting 1)
- AGPAT4 (1-acylglycerol-3-phosphate O-acyltransferase 4)
- XBP1 (X-box binding protein 1)
- BRCA2 (BRCA2 DNA repair associated)
- CALM1 (calmodulin 1)
- AKT1 (AKT serine/threonine kinase 1)
- FOLH1 (folate hydrolase 1)
- ZNF84 (zinc finger protein 84)
- GYPB (glycophorin B (MNS blood group))
- ADAM23 (ADAM metallopeptidase domain 23)
- GPRASP3 (G protein-coupled receptor associated sorting protein family member 3)
- AMH (anti-Mullerian hormone)
- KIF14 (kinesin family member 14)
- ADGRB1 (adhesion G protein-coupled receptor B1)
- ERGIC3 (ERGIC and golgi 3)
- ZSCAN16 (zinc finger and SCAN domain containing 16)
